Gene list: Sapanisertib_KATO III
Species: Homo sapiens
Database: Harmonizome dataset Tahoe Therapeutics Tahoe 100M Perturbation Atlas
Description: Sapanisertib perturbation in KATO III cell line (Tahoe Therapeutics)
Set type: drug perturbation
Association: gene-drug perturbation associations by differential expression of gene following drug perturbation
Measurement: gene expression by RNA-seq

Increased expression (100):
RPL35A, FTH1, TPT1, RPS12, GULP1, MAML2, LCN2, GMDS, FGFR2, PTPRK, NUPR1, RPL23, AGAP1, MACC1, RPS19, FNDC3B, FRMD5, RPS3, SYNE2, EEPD1, FTL, RPS8, RAB7A, ATF7IP2, RPS6,
CLDN4, RPL37A, RPS25, RUNX1, ZSWIM6, RPL26, HDAC9, RPS27A, IMMP2L, RASEF, INTS6, RPL13A, EEF2, LDLRAD4, AREG, RPL12, RPS17, CEACAM5, LPP, RPLP1, MBNL2, RPL34, POF1B, CDK6, PDLIM5,
TINAGL1, COBL, CATSPERB, RPS13, SIK3, BACE2, NEDD4L, MYO1E, DST, FNIP1, RPS27, LMO7, RPL31, HKDC1, SQSTM1, MYOF, RPL27, POTEF, CMIP, NFAT5, RPS14, EGR1, NCEH1, MCU, MBNL1,
UBAP2, TJP1, ARHGEF3, RACK1, SUPT3H, RPL17-C18orf32, SPDYA, RPL7A, LOC102724023, FOSB, IFI6, SP100, KLHL29, PPP1R15A, KLF5, ATF4, P4HB, SLC2A1, ENO2, MT2A, RPL5, EXT1, RPL10A, PMM2, DDIT3

Decreased expression (100):
HSP90B1, GAPDH, ANLN, PDIA3, HSD17B12, H1-0, NPSR1, CTNNB1, HSPA5, PDIA4, AHNAK, TOP2A, ARL6IP1, ITGA6, MKI67, SLC7A11, S100A10, CD2AP, KDM3A, CALM2, TMSB4X, HNRNPA2B1, YWHAZ, EPCAM, ASNS,
SMC4, CLTC, SCD, PDIA6, DIAPH3, TAX1BP1, XPO1, EIF1, RRBP1, BIRC6, ZFAND3, PPIB, ACSL3, OGA, INSIG1, TNFRSF10B, B2M, PARP4, SEL1L, RBM39, HMGB2, AGR2, FDFT1, RAD21, PHIP,
TMEM123, HYOU1, TXNRD1, P4HA1, DSG2, ANXA2, GPRC5A, DEK, KMT2A, DSCAM, FLNB, RB1CC1, GFPT1, NCOR1, DNAJC3, ITGB1, DLG1, TPX2, THOC2, AP2B1, ACSL1, TNKS, ACTR2, AKAP9, UBR5,
MINDY2, EMP1, RPS2, MYO6, KRT18, PTMA, PICALM, DSPP, ZC3H12B, UBC, SLCO1B3, GARS1, APLP2, CANX, ANKRD11, GNAS, ARHGAP12, CKAP5, NF1, ECT2, ESRP1, ACSS2, DDX5, KRT19, RLF
